Gene list: RIPK2 knockdown 96h HA1E
Species: Homo sapiens
Database: Enrichr library L1000 Kinase and GPCR Perturbations
Set type: genes differentially expressed after knockdown, knockout, mutation or overexpression of the named gene
Resource: https://clue.io/

Up-regulated or higher (300):
RNASEL, GPR3, TREM1, KCNC2, CRYBB2P1, ZNF75D, H4C7, RPL37, AVPR1A, GLRA1, CABP1, MR1, PROS1, PSPN, ZBTB40, MATN1, FXYD7, OCRL, TMF1, PROZ, RPN1, TPT1P8, ACVR1B, NOVA2, PDX1,
SZT2, NPAT, LYRM9, IST1, SYNJ1, CNOT4, HPSE2, KRT35, TPT1, LONRF3, SLC5A2, IRGQ, GOLGB1, GRIN1, KCNV1, DOC2A, CHRNA4, CLDN14, ERC2, LOC440792, MYO15A, MC3R, DGKG, RPS24, SLC2A4,
TMSB10, HIPK3, ANKLE2, ZNF335, WDR5B, LY9, SIK2, CARS1, ACAP2, TMPRSS6, FOXB1, RPL10L, LYPLA2P1, LIMK1, LRRC40, PCYT1A, TESK2, ENOX2, RPS27, ZNF221, GABRA4, MYEF2, BCAP31, ZHX3, TAAR5,
FGF12, FLJ20712, MSRA, SLC25A5, MPIG6B, ACSL6, DLGAP1, GAS8-AS1, CCT8L2, SLC33A1, MECP2, ZNF10, PDZD7, IL36R, PCDHGA9, RGS12, LIPA, EFCAB14, TMPRSS15, OPRD1, KIR2DL1, FAM182B, AVPR1B, PRO2964, CHRND,
AP3B1, CNKSR2, NOS2, ADAP1, CDK13, SSTR4, IQCK, HTR2A, LOC729164, BTRC, BRINP2, NDUFAF5, MAU2, CSN1S1, KIT, TRIM15, CLCN6, HGFAC, MRAS, ESRRA, NTSR2, TMEM143, TRIP11, PARP3, PURG,
HECW1, KLHL35, MBD4, RGS6, DNAJC4, TANK, ACTG1, FAM86C1P, PPARA, TFIP11, TRMT2A, PIK3R2, RPS10, DSTYK, PPP4R4, RPS13, SEC24D, TRBC2, TMEM209, ABL2, TM2D1, GPR22, CDX1, KIF25-AS1, GPR107,
AFF2, DCAF13, SLC22A14, POU2F2, NTN3, SCAMP1, EVI5, HDLBP, NUS1P3, NFKB2, CCNT2, FAM110D, PIK3R4, GPX5, AMOT, ZBED4, RASAL2, FRMPD4, TBC1D22A, KCNQ1, SLCO1A2, RPL27, NCS1, MAL, ZZEF1,
HGC6.3, DNAJA4, GRIA4, PCNX2, TAGLN, CLN8, GPR75, NIPAL3, LOXL3, KIAA1654, UBA6, MAP1A, MNT, KRT19P2, HOXB5, RAB3GAP2, RAB40A, DNAJC16, NPFF, LFNG, WNT1, IL11, MUL1, FKBP6, ERP44,
L3MBTL1, ZNF222, GRM5, ATG4B, RPL9, DAGLA, NF1, ERC2-IT1, HLA-DRB4, AP5Z1, SLITRK2, NPY5R, NOS1AP, KCNQ3, RPS28, ADGRG3, SART3, SHC3, SGTA, SRSF11, GHR, TLL2, SUZ12, UROD, MCF2,
SEMA7A, CPLANE2, EMC1, GRIA3, IL23A, P2RX2, RAB6B, RPA4, KDM4A, RPS6, CSNK1E, TMEM53, DLGAP2, BAZ2A, ELSPBP1, JAK3, VPS53, ZNF324, UBC, CNTLN, ZNF267, GOSR1, AMPD3, CBLIF, IDS,
GRM8, DNAAF8, INSL6, SPATA6, SARDH, PPIA, BTBD18, H3-4, ATXN2, ROS1, WDTC1, TRAPPC6A, HTR1A, RRN3P1, PFN1, SLC49A3, ADRA1A, CYLD, SND1-IT1, SNX29P2, FAM215A, ZNF614, VWA7, LNPEP, ZBTB7A,
BRS3, FSCN2, BSDC1, ZNF154, IKBKB, EPHA5, UBTD1, RPL34, POLR2A, RPS27A, EYA3, SCAND2P, ZNF771, PDPR, PCDHA10, ATOSB, LOC730227, CYP2U1, ASH1L, CACNG5, RPL13, SIGLEC8, FANCC, ACOT11, ENTPD7

Down-regulated or lower (300):
ABCB11, ACKR2, ADAM18, ADAM20, ADAMTS13, ADCY9, AGFG2, AKAP13, AKIP1, ALG12, ANKHD1, ANTXR1, AP4M1, AP5S1, APBB3, APPBP2, ARFRP1, ARHGEF11, ARRB1, ART1, ASIC3, ATG12, ATPAF2, AZGP1P1, BCAR3,
BIRC5, BLVRA, BNIP1, BRSK2, C1orf159, C1orf35, C22orf46P, CABP2, CACNA1S, CACTIN, CADM3, CALCR, CAPN11, CCDC57, CCN1, CCNE2, CDC25A, CDC25C, CDK16, CDKAL1, CDKN2A, CENPM, CENPN, CENPO, CEP250,
CFAP70, CHTOP, CLASP2, CLDN9, CNGB3, COIL, COL1A1, COLQ, COMMD10, COQ3, COQ6, COQ7, COX11, CPSF4, CTAGE1, CTDSPL, CZIB, DCLK2, DCUN1D2, DDAH1, DENND6B, DMWD, DNAAF1, DUS4L, DVL2,
DZIP3, EDC3, EFR3B, EHMT2, ELAC2, ERAL1, ERCC4, EXOSC2, FANCA, FBXL4, FKBPL, FOXL1, FRMD1, GADD45GIP1, GALK1, GCDH, GEMIN2, GEMIN6, GFRA3, GINS4, GJA8, GLE1, GLP1R, GPR45, GPR50,
GRIN2C, GRM1, GTF2A2, GTF2E2, H2AC15, H2AJ, H2AP, HABP4, HEMK1, HEMK2, HGH1, HOXA6, HRAS, HRH3, HTR1E, HTR3B, HUS1, IFNA10, IGH, IKZF4, ILF3, ILRUN, INHA, INTS1, IQGAP1,
JMJD7, KAT2A, KCNAB3, KLHL7, KLRD1, KPTN, KRT32, KRT38, KRT83, KRTAP1-3, L2HGDH, LDLR, LGALS13, LHCGR, LIG3, LIMD1, LINC00474, LOC100129361, LOC100130741, LRCH1, LRRC1, LRRC23, LSM14B, LTB4R, LTK,
MAGEA8, MAGEC2, MBNL1, MCM3, MIIP, MIS18A, MKS1, MRM1, MRPL28, MRTFA, MT4, MTNR1A, MYBL2, MYCNOS, MYOG, NADK, NCAPG, NCAPH2, NDUFA6, NDUFA9, NENF, NEURL1, NHEJ1, NMT2, NR2C2,
NRAS, NT5M, NUBP2, NUFIP1, NUP160, OGFOD2, OIP5, OPRL1, OTOF, OTUD7B, OXLD1, P2RY4, PAFAH1B2, PAXIP1, PBOV1, PCIF1, PCSK6, PDLIM7, PDS5A, PEX1, PLA2G10, PLAC4, POU3F1, PPCDC, PPEF1,
PPP1R13L, PRIM1, PRKG2, PRX, PSG1, PSMB5, PTPN21, PTPRF, PXMP4, RAB11FIP3, RAD51, RARA, RBMS2, RDH8, RERE, RFC1, RFX3, RGS11, RGS9, RHEB, RMND5A, RMND5B, ROCK2, RSU1, RTEL1,
RTL10, RUNX2, RXRB, SAP30L, SCGB1D2, SCN5A, SEMA4F, SETD2, SFT2D2, SLC14A2, SLC20A2, SLC25A22, SLC25A30, SLC4A5, SLC5A4, SMAD4, SMC1A, SNX7, SPN, SPOUT1, SPTB, SRF, SURF2, TAB1, TAF11,
TBCD, TBX19, TEDC2, TELO2, TEX11, TEX13A, THOC5, THTPA, TIMELESS, TIMM50, TMCO6, TMEM151B, TMLHE, TNK2, TOP3A, TOPBP1, TRAIP, TRAV8-3, TRD, TRDMT1, TSPAN9, TSPY1, TSSC4, UBR2, UCN,
UCP3, UMPS, URB1, URB2, USP32, USP5, VPS26C, VPS28, VPS45, VSIG10, YJU2, YWHAH-AS1, ZBP1, ZBTB24, ZCCHC4, ZFP64, ZFTRAF1, ZIC4, ZMYND11, ZNF174, ZNF609, ZNF688, ZNF692, ZSCAN12, ZSCAN2
